# CPC007 HA1E 24H-BRD-K39345836-10.0

Organism: Homo sapiens
Source: Enrichr library LINCS L1000 Chem Pert
Set type: genes differentially expressed after treatment with a drug or compound
Resource: https://clue.io/

Up-regulated or higher (32):
AAGAB AFF1 ANK1 ANKRD12 APOE ARG2 ATP2A3 BNC2 CASKIN2 CCHCR1 CD81 CDHR1 CENPC CEP97 CGGBP1 CLN3 COL1A1 CTF1 DDX27 DTL EP300 ERLIN1 GNL3LP1 JMJD6 PCCB
PMAIP1 PMM2 POLD4 PTK2B SYNGR3 TEAD4 TFDP1

Down-regulated or lower (58):
PPID, CHML, CDC14B, DCAF8, DIO3, CCDC91, ZNF83, DFFB, EIF3M, NRXN2, PTPN13, NR2E3, CTDP1, B9D2, COPE, ALDH3B1, JUN, ARL4D, KNG1, IFT81, HUS1, ENPP1, CCNC, DCAF11, HLA-DRA,
CPNE6, POU3F2, IDH3G, FPGS, ZNF10, BUB1, FAM182B, DNAJC6, COCH, EHD2, TSKU, CUL9, CPA2, GMFB, LRPAP1, TMEM109, TMEM106C, APMAP, CPOX, NUP133, RADX, APRT, DYNC1LI2, DHX9, COPZ2,
ADAM28, CD55, ABCG1, CTDSP1, GABBR2, ZNF821, TMEM230, GTF2E2
